CPC006 VCAP 6H-hki-272-10.0
Homo sapiens, Enrichr library LINCS L1000 Chem Pert

Set type: genes differentially expressed after treatment with a drug or compound
Resource: https://clue.io/

Up-regulated or higher (90):
BCR, CEP97, CIZ1, EPPK1, DNAJC9, GLO1, DLGAP1, CA12, C11orf71, TEX41, JUN, CLU, ADAMTS7, BATF, ADH5, ACOT9, CLCNKB, CDH3, CBFA2T2, DSG2, MIA2, CIAPIN1, CDK2, HLF, ABL1,
COL1A1, MELK, CALU, PRCP, C5, PTPRF, CCDC59, GPR12, CLTA, XBP1, SPP1, NAXD, CEP170, STX1A, CLPX, PLEKHH3, IKBKB, CEP76, GNB5, NOTCH1, CDHR1, IFNA2, CHRDL1, ARHGAP28, AKAP8,
CDC20, CCHCR1, NOSIP, EP400, ART1, ZC3H7B, CHRND, CPD, NTRK2, FRMPD1, IDH2, CFAP45, PTK2B, CEP68, COL4A3, SRPRB, DLGAP4, GTF2E2, CLCN7, JPT2, AMT, CCL8, CACYBP, AMZ2, ENSA,
CASQ2, CRISP1, MSH6, SIRT3, KANSL1L, LMF2, ASPH, ARF6, PLCE1, GMNN, ZNF586, JMJD7, AASS, APOE, BAX

Down-regulated or lower (30):
CHRNA5 REEP5 LPGAT1 NRAS ANK2 BTF3P11 ATP2B2 GABRE PHC1 BLVRA SMNDC1 ALG8 LILRB3 COPB2 DPY19L2P2 WASHC3 BLTP2 PPP1R17 TRMT13 BCL7A KCNJ12 DDX31 IL27RA COBLL1 RIGI
ANXA2P3 TP53BP1 IDE ARIH1 PLCB3
